Organism: Mus musculus
Source: Enrichr library RNAseq Automatic GEO Signatures Mouse
Set type: genes differentially expressed between conditions of a GEO RNA-seq study

Up-regulated or higher (250):
0610030E20Rik 1700025G04Rik 1700102P08Rik 3110001I22RIK 4930453N24Rik Adam4 Ahsa1 Ahsa2 Akr1e1 Ankrd17 Arap2 Arhgap11a Arih1 Armcx3 Asns Aspm Atp1b1 B3gat2 Bltp1 Bmpr2 Brd10 Brwd3 Cacybp Camk4 Cbx1
Ccar1 Ccdc117 Ccdc186 Cd86 Cep162 Cep350 Cggbp1 Chml Chordc1 Cnga1 Cpt1a Dbf4 Dck Ddit4 Depdc1b Diaph3 Dnah8 Dnai4 Dnaja1 Dnajb4 Dop1a Dse Dynll1 Dzip3 Eed
Lbp Eif4a-ps4 Ezh2 Fastkd5 Fer1l5 Fgf13 Filip1l Fxr1 Ggps1 Gm11110 Gm12174 Gm12346 Gm12960 Gm13341 Gm13785 Gm15421 Gm18752 Gm20775 Gm28036 GM28048 Gm28557 Gm29397 Gm42857 Gm44578 Gm45062
Gm5815 Gm6210 Gm7206 Gm7332 Gm7816 Gm8662 Gm9294 Gm9531 Golph3 Gpr65 Gprasp1 H3c14 Hapstr1 Haus3 Hc Hikeshi Hsp90aa1 Hsp90b1 Hspa4l Hspa8 Hspd1 Hsph1 Hycc1 Ifi203 Ifi206
Ifi208 Ifi47 Ighg2c Il2ra Il7r Impg2 Ints13 Ints6 Itm2a Ivns1abp Jade3 Kansl1l Kbtbd8 Kif23 Kif2a Klhl42 Klhl9 Klra17 L3mbtl3 Lbhd1 Lcorl Lman2l Luc7l3 Lxn Lypd6b
Magi3 Man1a2 Mat2a Mis12 Mki67 Ms4a6c Msantd2 Mtfr1 Mtus2 Naa16 Nebl Neto2 Nmt2 Nr4a3 Nsd2 Nuf2 Nufip2 Nusap1 Oas2 Paip2 Pam16l Papola Pcf11 Pclaf Pde3b
Pde7a Pde7b Pgm2l1 Plag1 Pon3 Prkdc Ptges3 Pwwp2a Qki Rab27a Rbm12b1 Rbm39 Rcbtb1 Rdh16 Rexo5 Rfx7 Rnf146 Rnf32 Rnpc3 RP23-145I16.3 RP23-457I3.2 Rpl6l Rrm2 Rsrp1 Rtp4
Sap18 Serf1 Sfpq Shisa7 Shoc2 Ska2 Slc16a10 Slc25a20 Slc30a1 Slc5a3 Slc9a6 Slx4ip Smg1 Socs4 Spag1 Spc25 Spred1 Srsf7 St13 St8sia4 Stambp-ps1 Stc2 Stip1 Sult6b1 Tespa1
Tfdp2 Tfpi Tmem33 Tmem35a Tnfaip8 Tnks2 Tom1l1 Top2a Tpp2 Trav10 Trav7-1 Trbv12-2 Trim36 Tsc22d2 Ttk Ttc9c Tubgcp4 Ube2b Ube4a Ubfd1 Ubqln1 Ubxn4 Uhrf2 Usp15 Usp37
Usp53 Uspl1 Vmn2r84 Vmn2r97 Wdr31 Wee2 Xlr4a Xlr4c Zbtb1 Zbtb44 Zc3hav1l Zdhhc15 Zfc3h1 Zfp36l2 Zfp560 Zfp606 Zfp607a Zfp715 Zfp820 Zfp87 Zfp874b Zfp948 Zfp955b Zmym1 Zmym6

Down-regulated or lower (250):
Plaur, Tmed2b, Pam16, Man2b2, Rps12, Gm13285, Gm7666, Izumo4, Rarg, Jund, Casz1, Plp2, Mpg, Crygn, Stoml1, Espn, Gm3883, Zbtb42, Ralgds, Cirbp, Mmp9, Flot1, Tm7sf3, Retnlg, Pgls,
Entpd4, Capg, Use1, Mvk, Hbb-bs, Dkkl1, H2-Q6, Ddt, Galk1, Gramd4, Zfp775, Rbp1, Mpst, Rfx2, Rab43, Slc25a4, St3gal3, Igkv3-5, Unc5a, Slc4a1, Abcg1, Crip2, Alas2, Fcamr, Npm3,
Fam219a, Steap3, BC021614, Dcxr, Mid1ip1, Ptgfrn, Aldh2, Bckdk, Sh3bp5, Naglu, Ighv1-26, Socs3, Scd2, Nop53, Gatd3a, 1810009A15Rik, Ddr1, Tspan17, Igkv6-17, Nprl3, Ighv5-6, Tmem242, Mapre3, AB124611, H2-Oa,
Zfp414, Lrrc24, Nav2, Chchd10, Timeless, Plat, Ccdc107, Cracd, Rassf7, GM43518, Cacna2d2, Podnl1, Aars1, Rab37, Gpx7, Atg4d, Adgrd1, Neurl3, Fam131a, Cand2, Cttn, Vasn, Hba-a2, Ldlr, Blvrb,
Ndufaf3, Gm21988, Fosb, Cpm, Lzts2, Clstn1, Tmem106a, Sik1, Dpm2, Fbxw8, Gm5124, Tubb2a, Klf4, Vps25, S100a11, Rasgrp4, Tamalin, Evpl, Nuak2, Plekha6, Lss, Tubb2b, Aldh1l1, Eef2k, Slpi,
Trmt112-ps2, Grik5, Ckb, Lgals1, Ighv1-74, Fos, Rpl10, Thbs3, Card14, Haghl, Gstt2, Zfp764l1, Sdc1, Ubox5, Kcnj8, Sele, Cd72, Lmna, Gpc1, Ighv1-81, Fdps, Tagln2, Fbxo17, Mst1, Ntpcr,
Acbd4, H2-DMa, Slc45a4, Pim1, Wfikkn2, Rpusd3, Ppdpf, G6pc3, Rapgef3, Vamp5, Il4i1, Btnl2, Irak3, Tubb3, Smim40-ps, Hbb-bt, Slc7a5, Jrk, Ighv1-19, Slc1a4, Abhd11, Lmtk3, Prrt1, Adissp, Cars1,
Pou6f1, Tmem219, Igha, Abhd4, Mageh1, Plekha8, Rps6, Dennd3, Ank1, Slc25a10, Csrp1, Rab20, Dhcr24, Tmem198b, Thop1, Rcn3, Trmt61a, Mpv17l2, Ada, Ciita, Fuz, Lrrc75b, Scly, Tmem134, Slc14a1,
Sema4a, 2200002D01Rik, Mlycd, Mars1, Sema3a, Junb, Mrpl54, Tha1, Cln6, Coasy, Gm6293, Yif1a, Dbp, Prss36, Flot2, Isoc2b, Siva1, Endog, Castor1, Gys1, Mettl27, Fibp, Rhob, Agfg2, Nmral1,
Jmjd7, Cenpb, Pld2, Hcfc1r1, Pear1, Ptpn13, Hip1r, Sack1f, RP23-62O7.9, Tmem203, Pim3, RP23-41B18.5, Gfi1, Zfp784, Khk, Klf2, BC029722, Ccr7, Qsox2, Hba-a1, Pou2f2, Cdc42bpg, Rps4l, Rpsa, Mef2b

Set: Life Antibiotic Pathogenicity Curing GSE92282 1
Study: GSE92282
